Ugdh Knockdown Mda-Mb-231 GSE118772 1
Homo sapiens, Enrichr library RNAseq Automatic GEO Signatures Human

Study: GSE118772
Set type: genes differentially expressed between conditions of a GEO RNA-seq study

Up-regulated or higher (250):
ABCE1, ABHD16B, ACOT9, ACSL5, ADH5, AIMP1, AK6, AKAP11, AKR1C1, AKR1C3, AL021546.6, AMIGO2, ANKRD50, ANTXR2, AP1S2, ARL4D, ARL5B, ARPC5, ARRDC3, ATL2, ATP6AP2, AZIN1, BRIX1, BYSL, C19orf48P,
C4orf46, CASK, CCDC183, CCDC88A, CCNA2, CCNE1, CCT6A, CENPE, CHIC1, CHML, CHUK, CNBP, COL7A1, COMMD2, COPS2, CPOX, CPT1A, CSE1L, CXCL3, CYP1A1, CYP1B1, DCK, DCTD, DDX21, DDX3X,
DEGS1, DEK, DHX9, DIPK1A, DNA2, DNAJA1, DNTTIP2, DUS1L, DYNLT3, EEF1A1, EEF1E1, EFNB2, EIF1AX, EIF5, ELK1, ENY2, ERCC6L, ERLIN1, ETF1, EVI2A, F2RL2, F3, FAM13B, FAM20B, FAM216A,
FBXO9, FLG, FTL, G0S2, GABPB1, GAR1, GPN3, GSTM3, GTF2A2, GXYLT1, HCCS, HIPK2, HK2, HNRNPA1, HNRNPA3, HNRNPDL, HNRNPK, HNRNPR, HPF1, HSP90AB1, HSPA4L, HSPA8, HSPA9, HSPD1, HTRA3,
IFRD1, ITGB1, ITGB3BP, KIF20B, KIF5B, KLHL15, LAMB3, LAPTM5, MAP3K14, MAPK14, MAPRE1, MBTPS2, MCTS1, MEA1, METAP2, MGST1, MKLN1, MND1, MOK, MORC4, MOSPD1, MRFAP1L1, MRGBP, MRPS10, MRS2,
NAA15, NBN, NCBP1, NFIL3, NFKBIA, NOL7, NOL8, NOP14, NPM1, NPTN, NQO1, NUCLEOLIN, NUFIP2, ODC1, OSBPL8, OSTC, OTUD4, PAK1IP1, PCNP, PCNX4, PDCD11, PFDN4, PKD2, PLP2, PLRG1,
PNPT1, POLA1, POLR1B, PPAT, PPIL1, PPP1CC, PPP2CA, PRELID3B, PRPS2, PSMA3, PSMA7, PSMD12, PTP4A1, RAPH1, RBBP7, RBM27, RBM3, RBPJ, RP11-234B24.6, RP11-295K3.1, RPL10A, RPL21, RPL23, RPL26L1, RPL31,
RPL34, RPL6, RPL7, RPL7L1, RPL9P8, RPS10, RPS18, RPS21, RPS6, RRM2, RRN3, RRS1, RUMY2, RWDD1, SACS, SCAND1, SCFD2, SCG5, SCML1, SCO1, SEPHS1, SERBP1, SH3KBP1, SLC38A1, SLC7A11,
SLC9A7, SMAD7, SMARCE1, SMS, SNHG32, SPCS3, SPTLC3, SRGN, SRP9, SRPK1, SRSF3, SRXN1, SSX2IP, STRAP, STT3B, SUB1, SYAP1, TARDBP, TDG, TFAM, TGFA, TIMM17B, TIMP1, TIPARP, TMEM126B,
TMEM14B, TMEM14C, TNC, TNFAIP3, TOMM20, TOMM70, TOP1, TOP2A, TRMT61A, TSC22D1, TSR1, UBC, UBR7, UGDH, USP12, UTP15, VPS26A, WDR3, ZFP91, ZMPSTE24, ZNF37A, ZNF770, ZNF844, ZRANB2, ZWINT

Down-regulated or lower (250):
ABCA1 ABCA2 ABCA3 ABR ACACA ACLY ACSL3 ACTB AGRN ANKRD1 ANXA11 ANXA6 AP1G2 AQP3 ARHGAP31 ARHGDIB ARHGEF28 ARNT2 ARTN ATP13A2 ATP1A1 BAZ2A BCL9L BHLHE40 BMP4
C6orf132 CAMTA2 CAPN1 CARD11 CCN1 CD9 CDC42EP1 CDC42EP2 CDH11 CDKN1A CELF2 CEMIP CERCAM CHD8 CHPF CNTNAP1 COBL COL12A1 COL4A2 COPG1 CREB3L2 CTTNBP2NL CXCL1 CYB5R3 DAB2IP
DAP DBI DDR1 DENND2A DENND2B DHCR24 DHCR7 DMTN DPYSL2 DSP DTX2 DUSP4 DYSF EGR1 EHD2 EPHB4 ERC1 EXT1 FADS1 FADS2 FAM219A FASN FBN1 FDFT1 FILIP1L
FN1 FOXO1 FST GAA GAS6 GNAI2 GNAO1 GOLGA2 GRAMD1B HERPUD1 HMGCS1 HSPG2 HYOU1 ICAM1 ICOSLG IDH1 IDI1 IGFBP4 IGSF3 IL10RB ILK INHBA INPPL1 INSIG1 IQGAP3
JUND JUP KDELR1 KIAA1217 KMT2A KMT2D KRT18 KRT7 L1CAM LAMA5 LAMB2 LDLR LIF LIPG LOXL2 LPCAT3 LPCAT4 LPIN1 LRATD2 LRP1 LRP10 LRP5 LSR LSS LY6E
MACF1 MAP3K1 MAP4 MAP7D1 MATN2 MBOAT7 MCAM MGLL MKRN1 MMP15 MPZL1 MRTFA MVK MYH9 MYLK MYO18A NCAM2 NECTIN2 NEDD9 NFE2L1 NHERF1 NHSL3 NIPSNAP1 NMNAT2 NNMT
NR3C2 NR4A1 NRP2 NUAK1 NUAK2 NUP210 NYNRIN OCLN OPTN ORAI3 P3H1 P3H2 P4HA2 PALM2AKAP2 PEG10 PFN1 PGCKA1 PHLDB2 PIEZO1 PKN1 PLAT PLLP PLXNB1 PLXNB2 PNKD
PNMA2 PNPLA2 PPP1R13L PRAG1 PRKACA PRSS12 PRXL2A PTGFRN PTMS PTPRF PXDN RAB5B RAI1 RCSD1 RDH11 RHOF RILP RNF213 RXRA SAMD4A SCD SCN5A SDK1 SGPL1 SH3TC2
SLC16A7 SLC25A1 SLC29A2 SLC2A12 SLC2A3P1 SLC39A1 SOCS3 SORBS2 SORBS3 SORT1 SOX9 SPINT1 SREBF1 SREBF2 SRPRA STXBP2 SUPT16H SVIL SYDE1 SYNGR2 SYNPO TBC1D17 TBC1D4 TFAP2C THBS1
TLE3 TLNRD1 TMBIM1 TMEM132A TMEM135 TNFSF12 TNFSF9 TNRC18 TNS2 TP53 TP53BP1 TPP1 TSPAN14 TTYH3 TUBA1A UBA7 WBP2 WIPI1 WWC1 XBP1 XYLT2 ZBTB4 ZFHX3 ZMIZ2 ZMYND8
